Genes Changed In Astrocytes Of HdhQ50 Vs HdhQ20 PMID32681824
Homo sapiens, Enrichr library HDSigDB Human 2021

Study: PMID:32681824
Set type: gene signatures collected for Huntington's disease research
Resource: https://www.hdinhd.org/

Genes (159):
EGR1 KIF3C AZIN2 RBFOX1 PPP3CA GNG3 CACNA1C LEMD3 NAPB CHRFAM7A CHRNA7 KITLG NR4A1 PRKAR2B NRSN2 MEF2D PTPRN AIM2 ELOVL7 MT-CYB ZNF329 MT-ND4 HNF1B NEXMIF NAP1L2
PACSIN1 RIT2 RIMS1 HECW1 CADM3 MEG3 EXTL2 EML4 SNCA SLC24A2 PRKCB SNHG11 TRO CAMK2B HTR2C CNIH2 CKMT1B NSF GRIN1 GRIN2B UBQLN2 PGM2L1 CSMD3 PRKAR1B KSR2
CACNB4 RPH3A RNF112 SKP2 SOCS2 CELF4 ANKRD12 CNTN3 SMIM10L2B LUZP1 SMIM10L2A CDH6 CALY SYT1 MAST3 RNF227 ATP2B1 CLDN12 SEMA7A KCNA4 RASGRP1 RAB3A SMIM10L1 MAP9 PHF24
RSF1 CSRNP2 PDE1B MAP3K13 AKAP11 SNAP25 DOCK3 KIF5C H2BC5 GRIA4 FAIM2 MICU3 MEAF6 TMEM178B ENO2 CDK5R2 TNIK MTF2 DCLK3 MT-CO1 EEF1A2 PRMT8 TSPYL4 RYR2 INA
ARC CKMT1A ZNF281 ARHGAP20 B4GALT3 PSD3 FRRS1L STMN2 ATP6V1G2 SMIM10 TPD52 RBFOX3 ATP1A3 SORL1 DCLK1 RASGRF1 PTPRR RGS2 SENP5 CYFIP2 AKAP5 KRT222 NECAB1 CDKL5 SEZ6
RNR2 B3GALNT1 DNM1 TAFA2 RN7SK STXBP1 CERS6 SLC2A3 KIAA1549L SCN1A HERC1 MYCBP2 SPOCK3 PAK3 PTPRN2 LRP1B LAMP5 TTLL7 SLC2A14 HRH3 SYNGR3 GAD2 DLG2 MAP1B VGF
PIANP ALG11 SYT4 CX3CL1 KLC2 MT-ND1 TPPP GRIA2 NR4A2
